Organism: Homo sapiens
Source: Harmonizome dataset NIBR DRUG-seq U2OS MoA Box Gene Expression Profiles
Set type: drug perturbation
Association: gene-drug perturbation associations by differential expression of gene following drug perturbation
Measurement: gene expression by RNA-seq

Increased expression (3):
NDUFA11, CSNK1E, NR4A3

Decreased expression (32):
TMEM179B, UBALD2, OVCA2, ERCC3, EXOSC7, FUBP1, L2HGDH, NAE1, PEX19, TLN1, NUDT22, IGSF8, UBAP1, CDKN1C, MUL1, SRPX, TECPR1, IL32, RING1, POLR3C, DHRS2, RNPS1, PPP5C, KIF11, RIPK1,
WDR55, VCP, TTLL4, NFE2L1, FBXO44, IER5, METAP1

Set: BF-44-RX10_0.01uM
Dose=0.01uM, N-[1-(2-fluorophenyl)-2,3-dimethyl-5-oxopyrazol-4-yl]-12-(trifluoromethoxy)-3-oxa-4-azatricyclo[8.4.0.02,6]tetradeca-1(10),2(6),4,11,13-pentaene-5-carboxamide, SMAD-1 inhibitor;SMURF1 inhibitor targeting SMURF1 (Novartis, 118514606)
Link: https://pubchem.ncbi.nlm.nih.gov/compound/118514606
